Organism: Homo sapiens
Source: Harmonizome dataset NIBR DRUG-seq U2OS MoA Box Gene Expression Profiles
Set type: drug perturbation
Association: gene-drug perturbation associations by differential expression of gene following drug perturbation
Measurement: gene expression by RNA-seq

Increased expression (4):
- TIMM8B (translocase of inner mitochondrial membrane 8 homolog B)
- VAPA (VAMP associated protein A)
- MYL6 (myosin light chain 6)
- RPL34 (ribosomal protein L34)

Set: OB-44-HO47_1uM
Dose=1uM (Novartis)
